Organism: Homo sapiens
Source: Enrichr library LINCS L1000 Chem Pert
Set type: genes differentially expressed after treatment with a drug or compound
Resource: https://clue.io/

Up-regulated or higher (177):
AASS, ABAT, ABCA1, ADCYAP1, ADH5, ALG12, AMDHD2, AMPH, ANKRA2, AOX1, APBA1, APBB2, APOE, APPBP2, AQP1, ARHGAP19, ARHGAP22, ARHGAP33, ARHGAP35, ATP2B1, ATP6V0A2, BAP1, BRCA2, BTD, BTN2A2,
C11orf71, C5, CACNA1B, CACNA1D, CALU, CARD8, CCDC59, CCKBR, CCL17, CCR9, CD44, CDC40, CEP104, CEP68, CFH, CLU, CNPPD1, CNPY2, COPS7B, COPS8, COPZ1, CTBP1, CTBP2, CTRB2, DICER1,
DKFZP434A062, DPM2, DR1, DTNA, DYRK2, EDEM3, EED, ELAC2, EN1, ENSA, ENTPD4, EPS8, ESR1, ETV2, FAM149B1, FAM168B, FAM234B, FBXL12, FOSL2, FOXC2, GOLGA2, GRM1, GTF2E2, GYG2, HAVCR1,
HEMK1, HERC6, HNF4G, HOMER2, HSP90B1, HSPH1, HUS1, IDS, IFT122, IGHM, INPP5D, IQGAP1, ISYNA1, ITCH, ITGA5, ITM2B, JPT2, KAT7, KHDRBS3, KIF15, KLHL21, L1CAM, LAMP2, LIMCH1, LMO4,
LMX1B, LOX, LRP3, LRTM1, MAP2K2, MAP2K4, MAU2, MBNL1, MEIS3P1, MELK, MIA2, MPIG6B, MPP3, MRPL15, MSX1, MT1G, MTMR7, MYOZ2, NABP1, NALF1, NBR1, NCR3, NOP14-AS1, NOX4, NPEPL1,
NPR2, NPTN, NR0B1, NR0B2, OGFRL1, OSGIN1, OTOF, P4HA2, PAGR1, PGRMC1, PKLR, PKP3, PLEC, PMM2, PMVK, POU5F1P4, PPP1R14B, PPP6R1, PRCP, PRPF18, PRY, PTK2B, PTPN21, PTPRF, RABL6,
RARB, RASL10A, RBM8A, REEP4, REEP5, REG1CP, RPA1, RPAIN, RREB1, SERPINB13, SH3BP5, SIRT3, SLC29A1, SMC1A, SPACA9, SPIDR, ST3GAL6, TBC1D1, TLCD3A, UBQLN2, VARS1, VWA7, WNT7A, WSB2, ZC3H7B,
ZNF407, ZNF586

Down-regulated or lower (103):
AANAT, ABHD4, ADAM3A, ADAM5, AFM, AGK, AP3S2, APOC4, ARAP2, ARNT2, ASB1, ASF1B, ATP2A3, ATP2C1, ATP6V1D, BABAM2, BCAT1, BID, CALM1, CAPRIN1, CASP1, CASP2, CAT, CCDC33, CCDC40,
CD3G, CDC14A, CHD3, CIITA, CISD1, CLDN18, CLINT1, CLUL1, COIL, COPB2, COPS8, CSTF1, CTNND1, DBP, DCAF11, DCP1A, DDX19A, DECR1, DEGS1, DSP, DYRK2, EBP, EEF1D, EFCAB14, EIF3K,
ELK4, EMC9, ENTPD7, ETNK1, FAM184A, FBN2, FBXO11, FBXW7, FERMT2, FEZ2, FGF1, FGF18, FGFR1, FILIP1L, FLNA, FLT1, FPR1, GATA3, GFI1B, GNPAT, GPD2, GRB14, GUK1, HAND2, HLA-DMA,
HLA-DRA, HPCAL4, HPN, IGSF3, JADE2, MAP4K4, MAPK13, MNAT1, NOP14-AS1, NTRK2, OXCT1, PAFAH1B3, PIN1, POP4, PUM2, RAB27A, SLF2, SOCS2, SPATA6, STAT5B, SYNE2, TAC1, TMCO1, TNFRSF21, TPD52L2,
TSPAN3, TXNL4B, ZMYM2

Gene set: CPC013 MCF7 24H-BRD-K09854848-10.0
